# TAS-103

Organism: Homo sapiens
Source: Enrichr library LINCS L1000 Chem Pert Consensus Sigs
Set type: genes differentially expressed after treatment with a drug or compound
Resource: https://maayanlab.cloud/sigcom-lincs/#/Download

Up-regulated or higher (247):
AAMDC ABAT ABCC3 ABLIM1 ADO AEN ALB ALDH1A3 AMIGO2 ANKRA2 ANXA4 AP1S2 APLP2 AREG ARHGEF3 ATF3 ATP6V1D BAX BEX4 BHLHE41 BIRC3 BLCAP BST2 BTG2 CADM1
CAMK2N1 CCDC90B CCDC92 CCL20 CD52 CD55 CD9 CDH1 CDKN1A CES2 CFB CIB1 CLCA2 CLEC2B CSTA CXADR CXCL13 CXCL2 CXCL8 CYB5R1 DDB2 DDX60 DEGS1 DES DGKA
DHRS2 DKK3 DNAJB2 DSP DUOX2 DUSP11 DUSP14 DUSP4 DUSP6 ECM1 EFNA1 EGR1 EGR2 EPHA2 EPS8L2 ETHE1 F2RL1 F5 FAS FBP1 FDX1 FDXR FEZ1 FHL2 FOSB
FOSL1 FUCA1 FXYD3 FZD6 GADD45A GALE GCH1 GDF15 GOLGA8A GPR87 GPX1 GRN GSDME GSTM3 HACD1 HDAC9 HLA-A HLA-B HLA-C HLA-F ICAM1 IER3 IER5 IFI27 IFI35
IFI44 IFI44L IFI6 IFIH1 IFIT1 IGFBP3 IL1A IL1B IL2RG IL32 IMPA1 INPP1 IRF7 IRF9 ISCU ISG15 ISG20 JAG1 JUNB KRT14 KRT16 KRT17 KRT5 KRT6A KRT6B
LAMB3 LAMC2 LGALS3BP LIMA1 LRP10 LRRN3 LTB LY6D MAF MAP1LC3B MCL1 MDM2 MICAL1 MICAL2 MICALL1 MOAP1 MSRB2 MVP MX1 MX2 MXRA5 MXRA7 MYO6 NDUFB1 NFKBIA
NPEPL1 OAS1 OAS2 OPTN OSBPL3 PALLD PARP12 PDGFA PDLIM4 PDZK1IP1 PEG10 PEG3 PERP PHLDA1 PHLDA2 PHLDA3 PHYH PI3 PIDD1 PIK3CD PKP1 PLK3 PLXNB2 PMAIP1 PMEPA1
PNMA1 POLD4 PSMB8 PSMB9 PTGS2 PTP4A1 QPCT RAB11FIP1 RAD51C RAMP1 RBKS RELB RHOD RPS27L RPS6KA1 RRAS2 RSAD2 S100A10 S100A11 S100A2 S100A7 SAMD9 SAT1 SC5D SCAND1
SDC4 SEL1L3 SEMA3C SERPINB5 SERPINB6 SESN1 SFN SLC25A4 SLC67A1 SOCS1 SP110 SPATA20 SPRR1A SPRR1B SPRR2B STAT1 SVIL TAP1 TAX1BP3 TGFA TIGAR TIPARP TKTL1 TM7SF2 TMEM134
TNFAIP3 TNFRSF10B TNFRSF12A TNFSF10 TNIP1 TOB1 TP53I3 TP63 TRIAP1 TRIM22 TSPAN1 TSPAN8 TST TUBB2A TUFT1 USP18 WSB2 XPC ZDHHC11 ZMAT3 ZNF185 ZSWIM8

Down-regulated or lower (243):
ABCC4, ACSM3, AGO2, AK4, ALPL, AMMECR1, ANP32B, ANP32E, APOBEC3B, AQP4, ARHGAP11A, ARL6IP1, ASPM, AURKA, AUTS2, BIRC5, BORA, BUB1, BUB1B, CA12, CADPS2, CANX, CBX5, CCNA2, CCNB2,
CCNF, CCT6A, CD14, CD163, CD200, CD248, CDC20, CDC25C, CDC42EP4, CDCA3, CDCA8, CDKN3, CEACAM8, CENPA, CENPE, CENPF, CEP55, CIT, CKS1B, CKS2, CLC, CNOT4, COL1A2, COL3A1, COL6A2,
CREB3L2, CXCL12, DBF4, DEFA4, DEPDC1, DKC1, DLGAP5, DNTT, ECPAS, ECT2, EFEMP1, EFHD1, EIF5, ELANE, ELF5, ENG, ENO1, ENPEP, ENPP2, ESPL1, FAM13A, FASN, FBXO5, FERMT2, FOXM1,
FRZB, FUBP1, FXR1, GABPB1, GABRP, GAL, GCLM, GINS2, GLUL, GPHN, GPSM2, GRIA2, GTSE1, GUCY1A1, HBB, HBD, HELLS, HEY1, HILPDA, HJURP, HMGB1, HMGB2, HMGN5, HMMR, HMOX1,
HNRNPA1, HNRNPA2B1, HNRNPD, HNRNPM, HSP90AA1, HSPA1A, HSPA6, HSPA8, HSPD1, HSPE1, IMPA2, INSIG1, JCHAIN, KIF11, KIF14, KIF15, KIF18A, KIF18B, KIF20A, KIF23, KIF4A, KIFC1, KPNA2, LAMA4, LARP1,
LBR, LDB2, LEPR, LMNB1, LMNB2, LPAR1, LTF, MAP7, MCM10, MCM2, MCM3, MCM5, MCM6, MKI67, MNDA, MS4A3, MSX1, NBN, NCAPG, NCAPG2, NCAPH, NDC1, NDC80, NEIL3, NEK2,
NES, NETO2, NF1, NME4, NOTCH3, NPM1, NR2F2, OIP5, OLFML3, PAICS, PARPBP, PBK, PCOLCE, PCOLCE2, PDGFD, PDGFRB, PGAM1, PGK1, PHGDH, PIK3C2B, PIMREG, PLCB1, PLIN2, PLK1, PMP22,
PNN, POLE2, PPARG, PRC1, PRG2, PRIM1, PROM1, PSMD11, PSRC1, PTGES3, PTP4A2, PTTG1, PUF60, PYCR1, RACGAP1, RAD54B, RAPGEF5, RBMX, RBPMS, RHOBTB3, RNASE1, RNASE2, RNF38, RTN3, S100A12,
SAP30, SCRG1, SELENBP1, SERPINH1, SF3A2, SKA1, SLC1A3, SLC39A8, SLC7A11, SMC4, SNRPA, SPAG5, SPC25, SRGN, STAG1, SUV39H1, TACC3, TAGLN, TBL1X, TBL1XR1, TCERG1, TCP1, TFPI, TK1, TMEM109,
TMEM176B, TNFAIP6, TOP2A, TPBG, TPM4, TPX2, TRIM28, TROAP, TSPAN7, TTK, UBE2C, UBE2S, UGT2B17, UPF2, VCAM1, YKT6, YWHAE, ZNF124
